Gene set: CPC010 PC3 24H-BRD-U86222656-10.0
Species: Homo sapiens
Database: Enrichr library LINCS L1000 Chem Pert
Set type: genes differentially expressed after treatment with a drug or compound
Resource: https://clue.io/

Up-regulated or higher (18):
- ACTL7A (actin like 7A)
- APMAP (adipocyte plasma membrane associated protein)
- ASAP2 (ArfGAP with SH3 domain, ankyrin repeat and PH domain 2)
- CDKN1B (cyclin dependent kinase inhibitor 1B)
- CNKSR1 (connector enhancer of kinase suppressor of Ras 1)
- DNAI2 (dynein axonemal intermediate chain 2)
- FAM149B1 (family with sequence similarity 149 member B1)
- FXYD7 (FXYD domain containing ion transport regulator 7)
- HLA-DRA (major histocompatibility complex, class II, DR alpha)
- ITGB2 (integrin subunit beta 2)
- KCNJ12 (potassium inwardly rectifying channel subfamily J member 12)
- LHCGR (luteinizing hormone/choriogonadotropin receptor)
- NALF2 (NALCN channel auxiliary factor 2)
- OGT (O-linked N-acetylglucosamine (GlcNAc) transferase)
- PLXDC1 (plexin domain containing 1)
- RNF34 (ring finger protein 34)
- SLC29A1 (solute carrier family 29 member 1 (Augustine blood group))
- SMC1A (structural maintenance of chromosomes 1A)

Down-regulated or lower (17):
- BCAR3 (BCAR3 adaptor protein, NSP family member)
- AMPH (amphiphysin)
- AOAH (acyloxyacyl hydrolase)
- C2orf72 (chromosome 2 open reading frame 72)
- ACTB (actin beta)
- HBB (hemoglobin subunit beta)
- CNOT7 (CCR4-NOT transcription complex subunit 7)
- SLC5A6 (solute carrier family 5 member 6)
- C2CD2 (C2 calcium dependent domain containing 2)
- HHLA1 (HHLA1 neighbor of OC90)
- P2RY13 (purinergic receptor P2Y13)
- HAX1 (HCLS1 associated protein X-1)
- CRB1 (crumbs cell polarity complex component 1)
- GATA3 (GATA binding protein 3)
- ENOX2 (ecto-NOX disulfide-thiol exchanger 2)
- CASP10 (caspase 10)
- MOG (myelin oligodendrocyte glycoprotein)
